Organism: Rattus norvegicus
Source: Enrichr library TG GATES 2020
Set type: genes differentially expressed in rat or human cells and tissues after a compound
Resource: https://toxico.nibiohn.go.jp/english/

Genes (1199):
2610008E11Rikl, Abat, Abca1, Abca8, Abca8a, Abcb10, Abcb1a, Abcb9, Abcc2, Abcc3, Abcc4, Abcc6, Abcc8, Abcg5, Abcg8, Abhd13, Abhd4, Ablim3, Acaca, Acacb, Acad11, Acat2, Acbd6, Acer2, Ackr3,
Acly, Aco1, Aco2, Acot13, Acot2, Acot3, Acot4, Acot7, Acot9, Acsl3, Acsl5, Acsm2, Acss2, Acyp2, Adam6, Adamts7, Adamts9, Adamtsl4, Adcy10, Adgre1, Adgre5, Adgrg2, Adh1c, Adh7, Adipor2,
Adora2b, Adpgk, Adprm, Adrm1, Afap1l1, Afg1l, Afp, Ahnak, Aig1, Ak4, Ak6, Akap1, Akap8, Akip1, Akr1c14, Akr1c3, Akr7a3, Alas1, Aldh1a1, Aldh1a7, Aldh1b1, Aldh4a1, Aldh5a1, Aldoa, ALDR5,
Alkbh1, Als2cl, Amacr, AMD2, Angpt2, Angptl3, Angptl4, Ankh, Ankrd28, Anks4b, Anp32a, Anpep, Anxa1, Anxa2, Anxa4, Anxa5, Anxa7, Ap1s2, Ap3m1, Apbb3, Apex1, Api5, Apmap, Apobec1, App,
Aqp11, Aqp9, Por, Arhgap1, Arhgap18, Arhgap26, Arhgef16, Arhgef19, Arhgef28, Arhgef7, Arl6ip1, Arpp19, Arrdc3, Asap2, Asf1a, Asl, Atad2, Tat, Atf3, Atg4d, Atl2, Atp11a, Atp2b2, Atrn, Avpr1a,
Awat1, Baz1a, Bbox1, Bbs2, Bbs4, Bcl6b, Bdh1, Bend3, Bhmt2, Bkgd, Bmf, Bnip3, Bnip3l, Bop1, Brd10, Brd4, Brix1, Btbd2, Btg3, C10h5orf15, C11h21orf91, C1h19orf12, C1h19orf33, C1h19orf48, C1S1,
C2cd2, C5h1orf210, C5h1orf50, C8h11orf52, C8h11orf65, Ca14, Ca3, Cacna1f, Cadm1, Caprin2, Carhsp1, Cars2, Casp8, Cavin3, Cby1, Ccdc117, Ccdc167, Ccdc66, Ccdc86, Ccn1, Ccng2, Ccnyl1, Ccser2, Cct6a, Cd81,
Cd82, Cdc23, Cdc50b, Cdca7, Cdh2, Cdip1, Cdk14, Cdk2, Cdt1, Cebpb, Cebpz, Cep104, Cep15, Cep152, Cep70, Cep76, Cers6, Cetn2, Cfdp1, Cgn, Cgnl1, Chac1, Chd1l, Chd7, Chdh,
Chek1, Chmp1b, Chmp4c, Chpf2, Chuk, Ciapin1, Cibar1, Cidec, Cimap1b, Cinp, Cipc, Cirbp, Cited2, Cklf, Cks2, Clcn6, Clip2, Colq, Cltb, Cmtm6, Cndp1, Cndp2, Cnpy4, Col12a1, Col1a1,
Col1a2, Col5a2, Col6a3, Col8a1, Commd7, Cops9, Coq10a, Coq8a, Coro1c, Cotl1, COX20B, Cpap, Cpb1, Cpsf2, Cpt1a, Cpt2, Creb3, Creb3l3, Creg1, Crem, Crip1, Crppa, Crybg2, Cryl1, Crym,
Csad, Csrp1, Ctf1, Cth, Ctps1, Ctr9, Ctsc, Ctsl, Cul3, Cux2, Cxcl13, Cyb5b, Cyfip2, Cyp1a2, Cyp26a1, Cyp26b1, Cyp2f4, Cyp2j4, Cyp3a23-3a1, Cyp3a9, Cyp4a3, Cyp4f17, Cyp4f6, Daam1, Dact2,
Daglb, Dbi, Dcaf11, Dcaf6, Ddhd1, Ddias, Ddx18, Ddx20, Ddx21, Ddx5, Ddx6, Decr1, Dennd2a, Dhfr, Dipk1a, Dlg3, Dlgap1, Dnaaf9, Dnaja1, Dnajb1, Dnajc2, Dnajc21, Dock6, Dpysl2, Dusp19,
Dynlt3, E2f1, E2f5, Eaf1, Ech1, Eci1, Ecpas, Edil3, Eef1e1, Eepd1, Egln3, Eid1, Eif1a, Eif2b3, Eif2s1, Eif4e3, Eif4ebp3, Elapor1, Elovl5, Elovl6, Eml4, Emp1, Enc1, Enpp1, Epb41,
Epb41l5, Epha3, Ephx1, Ergic1, Erp29, Erp44, Esr1, Etfbkmt, Etfrf1, Ethe1, Etl4, Ets2, Exo5, Exosc5, Extl1, Faap20, Fabp5, Fads1, Fads2, Faf2, Fahd1, Fam117b, Fam149a, FAM149B, Fam204a,
Fam241b, Fam89a, Fasn, Fbn1, Fbxo21, Fbxo27, Fbxo30, Fchsd2, Fech, Fga, Fggy, Fgl2, Fgr, Fhl1, Filip1l, Fitm2, Flii, Flna, Fmo1, Fmo2, Fmo3, Fmo4, Fn3krp, Fndc4, Foxa1,
Foxo3, Foxp1, Frk, Ftcd, Ftsj3, Fundc2, Fzr1, Gaa, Gabarapl1, Gadd45a, Gadd45b, Gadl1, Gale, Gar1, Gas5, Gbe1, Gbp2, Gbp7, Gch1, Gck, Gckr, Gclc, Gclm, Gde1, Gdf11,
Gemin4, Gga1, Gga2, Ghitm, Ghrl, Gjb2, Gla, Gldc, Glod4, Glrx, Gls, Glt8d1, Glyatl2, GM20498, Gm2a, Gmfb, Gmps, Gnl2, Gnl3, Gnmt, Got1, Gpam, Gpatch2, Gpatch4, Gpd1l,
Gpr108, Gpr146, Gpr37, Gpt2, Gramd2b, Grk5, Grwd1, Gsdmd, Gsr, Gstk1, Gsta3, Gstm3, Gstm4, Gtf2h1, Gtpbp4, Gucy1b2, Gulo, Gypc, H6pd, Hacl1, Hagh, Hamp, Hao1, Hao2, Hdac11,
Hdc, Hdgf, Hebp2, Hectd1, Herc2, Hes6, Hgd, Hibch, Hipk2, Hirip3, Hlcs, Hmgcr, Hmox1, Hnrnpa2b1, Hnrnpa3, Hnrnpdl, Hnrnpll, Hnrnpm, Hpf1, Hprt1, Hsd17b6, Hsdl2, Hsp90ab1, Hspa4l, Hspb8,
Htatip2, Htra1, Hyal3, Hyou1, Id4, Ier3, Ifi44l, Ifnar1, Ifrd1, Ifrd2, Ift27, Igfals, Igfbp2, Igip, Igtp, Ikbip, Il1a, Il1r1, Imp3, Impact, Impdh2, Inhba, Inhbc, Inhbe, Inmt,
Insig2, Ipo4, Ipo5, Ireb2, Irf6, Irs3, Isoc2b, Itga6, Itgb3bp, Iyd, Jmjd6, Josd1, Jun, Kank2, Kcmf1, Kctd5, Kdelr3, Kdm5c, Khk, Khnyn, Kiaa0040, Klf12, Klhl21, Klrg1, Krt19,
Krt79, Kti12, Kyat1, Kynu, Lancl1, Lap3, Lclat1, Lcmt1, Ldaf1, Ldhd, Lenep, Lgals1, Lgals2, Lgals8, Lgalsl, Lgsn, Lima1, Limk2, Lin54, Lin7a, Lix1l, Lman2l, Lmo7, LOC100909675, LOC100911534,
LOC100912041, LOC100912622, LOC102546432, LOC102546572, LOC102549726, LOC102550246, LOC102550824, LOC102554026, LOC102555644, LOC501038, LOC684841, Loxl2, Lpcat3, Lpin1, Lrat, Lrp5, Lrrc8d, Ltbp4, Ltbr, Ltv1, Lypla1, Lysmd4, Lyst, Mad2l1, Maff,
Mafg, Mafk, Magix, Map2k6, Map3k12, Mapk8, Mapk9, Marcks, Mat2a, Mavs, MCHM2, Mcm10, Mcm4, Mcm6, Mcoln1, Mcrip2, Mdh1, Mdm2, Mdn1, Mdp1, Me1, Med13, Meis1, Meox2, Mest,
Metrnl, Mfsd2a, Mgat4b, Mgll, Mgmt, Mgst3, Mid1ip1, Mims2, Mknk2, Mllt3, Mlxipl, Mmgt1, Mnd1, Mov10, Mpc1, Mpg, Mpst, Mrpl15, Mrpl49, Mrps16, Mrps27, Mrps33, Msh3, Mt2, Mtmr4,
Mtmr7, Mturn, Mvd, Myadm, Mybbp1a, Mybl1, Myc, Myh10, Myl9, Myo1d, Myo5b, Myo7b, Naa16, Naa30, Naa40, Nampt, Nap1l1, Nars1, Nat8, Nav2, Ncdn, Nceh1, Ndst1, Ndufaf4, Ndufaf5,
Ndufaf7, Necap1, Nectin2, Nedd9, Nfe2l1, Nfix, Nfrkb, Nifk, Nip7, Nle1, Nme1, Nmnat3, Nob1, Noc2l, Noct, Nol8, Nol9, Nolc1, Nop2, Nop56, Nop58, Npas2, Slc66a1, Nploc4, Nqo1,
Nr1d2, Nr1h3, Nr1h4, Nr2c1, Nr3c1, Nrbp2, Nrep, Nsdhl, Nsfl1c, Nt5e, Ntan1, Nudt14, Nudt16l1, Nudt18, Nup153, Nup58, Nup85, Nup93, Nxt1, Ociad2, Olr59, Onecut2, Orc3, Osgin1, Otub2,
Otud6b, P2rx4, P2rx7, P2ry1, P2ry2, Pa2g4, Pabpc1l2a, Pabpc4, Pafah1b2, Pak1ip1, Paqr9, Parp1, Parp9, Paxip1, Pcgf6, Pdcd4, Pde3b, Pdgfrb, Pdk1, Pdk2, Pdlim2, Pdp2, Pdzd11, Pea15, Pelo,
Pemt, Per2, Perp, Pex11a, Pex19, Pfkfb1, Pgrmc2, Phtf1, Pigl, Pigp, Pik3c2g, Pik3cb, Pik3r1, Pinx1, Pira2, Pisd, Pkdcc, Pklr, Pla2g12a, Plaa, PLAC9A, Plcxd2, Pld1, Plekhb1, Plgrkt,
Plk2, Plpp3, Plxna2, Pmepa1, Pmm1, Pmvk, Pnkd, Pnpla3, Rpa2, Polr1b, Polr1e, Polr1f, Polr3d, Polr3g, Ppa2, Ppan, Ppard, Ppat, Ppcs, Ppdpf, Ppia, Ppih, Ppm1k, Ppox, Ppp1r14a, Ppp1r15a,
Ppp1r27, Ppp1r3b, Ppp2r1b, Ppp2r5e, Ppp4r2, Pprc1, Prickle1, Prim2, Prkaca, Prkcb, Prkra, Prmt2ip, Prmt3, Prob1, Procr, Prps1, Prss23, PRSS43, Prxl2a, Prxl2b, Psma1, Psma5, Psma7, Psmb8, Psmb9,
Psmc3, Psmc4, Psmc5, Psmd1, Psmd12, Psmd13, Psmd14, Psmd3, Psmd5, Psme4, Pstk, Ptdss2, Pter, Ptgr3, Ptpn21, Ptprf, Ptprk, Pus1, Pus3, Pvr, Pycard, Pygl, Qsox2, R3hdm2, Rab27a,
Rab30, Rab32, Rab40b, Rab5if, Rab6a, Rab7a, Rabep1, Rad17, Rad18, Raf1, Ramac, Ranbp2, Rangrf, Rapgef4, Raph1, Rassf1, Rassf8, Rb1, Rbbp8, Rbfa, Rbl1, RBM12B1, Rbm17, Rbm34, Rbms2,
Rcan1, Rcor1, Rdh11, Reck, Reep6, Rell1, Rfc2, Rffl, RGD1559600, Rhbdf1, Rhobtb1, Rhpn2, Rif1, Rig1, Riok3, Riox1, Ripply1, Rmdn2, Rnase4, Rnaseh2a, Rnf138, Rnf139, Rnf144a, Rnf170, Rnf181,
Rnf26, Rnpep, Rnps1, Rpa1, Rpf2, Rpp21, Rpp38, Rprm, RPS4L, Rps6ka3, Rrp1, Rrp12, Rrp15, Rrp1b, Rrp7a, Rrp8, Rrs1, Rsad2, Rsrc2, Rsrp1, RT1-CE5, Rt1-ec2, Rtp3, Rwdd3, S100a10,
S100a11, S100a6, S1pr1, Sar1b, Sardh, Saxo6, Saysd1, Scd, Scnn1a, Scrn2, Sdad1, Sdr42e1, Sdsl, Sec22a, Sec61b, Sec63, Sectm1b, Selenos, Senp2, Serpinh1, Sestd1, Setd4, Sez6, Sgf29, Sgpl1,
Sh2d4a, Sh3bgrl3, Sh3glb1, Shank2, Shkbp1, Shroom1, Sik1, Sik2, Sik3, Simc1, Sirt4, Sirt5, Slc12a2, Slc13a4, Slc16a12, Slc16a6, Slc16a7, Slc17a1, Slc1a4, Slc20a1, Slc22a17, Slc22a30, Slc22a4, Slc22a5, Slc22a8,
Slc25a12, Slc25a20, Slc25a23, Slc25a25, Slc25a28, Slc25a37, Slc25a42, Slc25a45, Slc26a1, Slc28a2, Slc2a2, Slc2a5, Slc30a10, Slc35b3, Slc35e3, Slc37a4, Slc38a2, Slc38a3, Slc39a10, Slc3a2, Slc43a1, Slc44a4, Slc45a3, Slc48a1, Slc4a4,
Slc68a1, Slc6a12, Slc6a6, Slc6a9, Slc7a5, Slco1a4, Slco1a6, Slco2a1, Smc4, Smg5, Smim1, Smim15, Smim24, Smim26, Smlr1, Smn1, Smoc1, Smyd4, Snx10, Snx11, Snx19, Snx21, Snx24, Sod3, Sorbs3,
Xdh, Sox4, Spc24, Spink1, Spon2, Spryd7, Spsb1, Sqstm1, Srfbp1, Srpx, Srsf4, Srsf5, Srxn1, Ssr1, St8sia1, St8sia3, Stab1, Stac3, Stard5, Stat5b, Stbd1, Steap3, Steap4, Stk40, Stx2,
Sub1, Sulf2, Dst, Sult2b1, Suox, Svip, Sybu, Taf1d, Tap2, Tars3, Tatdn2, Tbc1d15, Tbc1d31, Tbcel, Tbl1x, Tbl3, Tcea3, Tent4a, Tex2, Tfe3, Tfrc, Tgm2, Them4, Thnsl2, Thoc5,
Thrsp, Timcc, Timm10b, Timm8a1, Timm9, Tjp1, Tjp3, Tkfc, Tlcd4, Tle5, Tm2d3, Tma16, Tmbim7, Tmed5, Tmem11, Tmem140, Tmem144, Tmem14c, Tmem163, TMEM167, Tmem242, Tmem263, Tmem268, Tmem86a, Tmem9,
Tmprss2, Tnfaip2, Tnfaip8, Tnfrsf12a, Tnfrsf1a, Tnfrsf9, Tnfsf13, Tom1l2, Tom1l3, Tomm20, Tomm70, Tomt, Top2a, Topbp1, Tp53inp2, Tp53rkb, Tppp, Tra2a, Trib3, Trim26, TRIM34B, Trim37, Trim45, Trim5, Trmt6,
Trmt61a, Trub1, Tsc22d1, Tsku, Tsr1, Tstd3, Ttc13, Ttc3, Ttc32, Ttc8, Ttk, Ttpal, Tuba4a, Txlng, Txnl1, Txnrd1, Tyms, Tysnd1, Tyw1, Uba7, Ube2e1, Ube4b, Ubqln1, Ubxn2a, Ufd1,
Ugdh, Ugt2a1, Ugt2b1, Ugt2b34, Ugt2b34l1, Uhrf1, Unkl, Uri1, Usp10, Usp14, Uspl1, Utp14a, Utp18, Utp20, Utp25, Utp4, Vav2, Vcl, Veph1, Vim, Vkorc1, Vnn1, Vps26a, Vps9d1, Vsig10,
Vwa8, Wdr12, Wdr3, Wdr43, Wdr45, Wdr74, Wdr75, Wfdc21, Whamm, Wrnip1, Wsb1, Wwc3, Xiap, Xpnpep2, Xpot, Yeats4, Yipf1, Yrdc, Zbtb5, Zdhhc2, Zdhhc7, Zeb2, Zfand2a, Zfand5, Zfhx4,
Zfp213, Zfp266, Zfp287, Zfp322a, Zfp385a, Zfp385b, Zfp422, Zfp593, Zfp598, Zfp609, Zfp639, Zfp697, Zfp703, Zfp771, Zfp958l1, Zftraf1, Zfyve21, Zmym4, Znhit1, Znrd2, Znrf2, Zpr1, Zwint

Gene set: 24hr phenobarbital
